Organism: Homo sapiens
Source: Harmonizome dataset CMAP Signatures of Differentially Expressed Genes for Small Molecules
Set type: small molecule perturbation
Association: gene-small molecule associations by differential expression of gene following small molecule perturbation
Measurement: gene expression by microarray

Increased expression (98):
- DNAL4 (dynein axonemal light chain 4)
- ALMS1 (ALMS1 centrosome and basal body associated protein)
- ATM (ATM serine/threonine kinase)
- GNL3L (G protein nucleolar 3 like)
- PDE6B (phosphodiesterase 6B)
- HPGD (15-hydroxyprostaglandin dehydrogenase)
- CNTNAP2 (contactin associated protein 2)
- NMT1 (N-myristoyltransferase 1)
- TPR (translocated promoter region, nuclear basket protein)
- HGF (hepatocyte growth factor)
- IGHA1 (immunoglobulin heavy constant alpha 1)
- NFX1 (nuclear transcription factor, X-box binding 1)
- SNX13 (sorting nexin 13)
- QKI (QKI, KH domain containing RNA binding)
- RAB6B (RAB6B, member RAS oncogene family)
- AQP3 (aquaporin 3 (Gill blood group))
- XYLB (xylulokinase)
- SRSF1 (serine and arginine rich splicing factor 1)
- SIK2 (salt inducible kinase 2)
- SERPINI1 (serpin family I member 1)
- ELL (elongation factor for RNA polymerase II)
- MFSD11 (major facilitator superfamily domain containing 11)
- OCA2 (OCA2 melanosomal transmembrane protein)
- ITIH2 (inter-alpha-trypsin inhibitor heavy chain 2)
- TNFRSF25 (TNF receptor superfamily member 25)
- IFI6 (interferon alpha inducible protein 6)
- BDKRB2 (bradykinin receptor B2)
- CD1A (CD1a molecule)
- RBM3 (RNA binding motif protein 3)
- EXOC7 (exocyst complex component 7)
- IFNA14 (interferon alpha 14)
- AJAP1 (adherens junctions associated protein 1)
- CNTFR (ciliary neurotrophic factor receptor)
- H1-4 (H1.4 linker histone, cluster member)
- MED18 (mediator complex subunit 18)
- RBM17 (RNA binding motif protein 17)
- ZNF442 (zinc finger protein 442)
- ZNF609 (zinc finger protein 609)
- DPP4 (dipeptidyl peptidase 4)
- GPATCH2L (G-patch domain containing 2 like)
- LMOD1 (leiomodin 1)
- JUN (Jun proto-oncogene, AP-1 transcription factor subunit)
- CFDP1 (chromatin remodeling protein CFDP1)
- TPCN1 (two pore segment channel 1)
- ZNF652 (zinc finger protein 652)
- RELB (RELB proto-oncogene, NF-kB subunit)
- NAA80 (N-alpha-acetyltransferase 80, NatH catalytic subunit)
- ODAD2 (outer dynein arm docking complex subunit 2)
- RARRES2 (retinoic acid receptor responder 2)
- BLTP3B (bridge-like lipid transfer protein family member 3B)
- STS (steroid sulfatase)
- EDN1 (endothelin 1)
- TUBBP5 (tubulin beta pseudogene 5)
- CFLAR (CASP8 and FADD like apoptosis regulator)
- TRBC1 (T cell receptor beta constant 1)
- CPQ (carboxypeptidase Q)
- DMTN (dematin actin binding protein)
- S100A8 (S100 calcium binding protein A8)
- AGFG2 (ArfGAP with FG repeats 2)
- TP53I11 (tumor protein p53 inducible protein 11)
- SLC7A1 (solute carrier family 7 member 1)
- AGO4 (argonaute RISC component 4)
- ARL4C (ARF like GTPase 4C)
- CCDC88A (coiled-coil and HOOK domain protein 88A)
- XRCC2 (X-ray repair cross complementing 2)
- FHL1 (four and a half LIM domains 1)
- KDM4B (lysine demethylase 4B)
- MAN1A2 (mannosidase alpha class 1A member 2)
- PPIL2 (peptidylprolyl isomerase like 2)
- UBOX5 (U-box domain containing 5)
- NRF1 (nuclear respiratory factor 1)
- CDH11 (cadherin 11)
- BAZ1B (bromodomain adjacent to zinc finger domain 1B)
- RRP12 (ribosomal RNA processing 12 homolog)
- PARD6B (par-6 family cell polarity regulator beta)
- FGFR1 (fibroblast growth factor receptor 1)
- HCN2 (hyperpolarization activated cyclic nucleotide gated potassium and sodium channel 2)
- TJAP1 (tight junction associated protein 1)
- EFNA3 (ephrin A3)
- PSD3 (pleckstrin and Sec7 domain containing 3)
- WDR76 (WD repeat domain 76)
- RUNX3 (RUNX family transcription factor 3)
- CC2D1A (coiled-coil and C2 domain containing 1A)
- GREB1 (growth regulating estrogen receptor binding 1)
- IRS2 (insulin receptor substrate 2)
- ETAA1 (ETAA1 activator of ATR kinase)
- CDH8 (cadherin 8)
- GGA1 (golgi associated, gamma adaptin ear containing, ARF binding protein 1)
- HECW1 (HECT, C2 and WW domain containing E3 ubiquitin protein ligase 1)
- IFT27 (intraflagellar transport 27)
- RABGAP1 (RAB GTPase activating protein 1)
- HBS1L (HBS1 like translational GTPase)
- AKAP11 (A-kinase anchoring protein 11)
- XRCC4 (X-ray repair cross complementing 4)
- ITGA7 (integrin subunit alpha 7)
- ATF6B (activating transcription factor 6 beta)
- KIAA0319L (KIAA0319 like)
- CCDC121 (coiled-coil domain containing 121)

Decreased expression (98):
- AFAP1 (actin filament associated protein 1)
- AKAP12 (A-kinase anchoring protein 12)
- AMT (aminomethyltransferase)
- ARHGEF26 (Rho guanine nucleotide exchange factor 26)
- ARID3B (AT-rich interaction domain 3B)
- ATAT1 (alpha tubulin acetyltransferase 1)
- AUTS2 (activator of transcription and developmental regulator AUTS2)
- BATF (basic leucine zipper ATF-like transcription factor)
- C1orf21 (chromosome 1 open reading frame 21)
- C5 (complement C5)
- CAPN5 (calpain 5)
- CATSPERZ (catsper channel auxiliary subunit zeta)
- CCDC85C (coiled-coil domain containing 85C)
- CCZ1B (CCZ1B vacuolar protein trafficking and biogenesis associated)
- CDON (cell adhesion associated, oncogene regulated)
- CHKB (choline kinase beta)
- CHST8 (carbohydrate sulfotransferase 8)
- CNGB3 (cyclic nucleotide gated channel subunit beta 3)
- COQ3 (coenzyme Q3, methyltransferase)
- CYP26A1 (cytochrome P450 family 26 subfamily A member 1)
- DCLRE1A (DNA cross-link repair 1A)
- DEAF1 (DEAF1 transcription factor)
- EMID1 (EMI domain containing 1)
- ERCC2 (ERCC excision repair 2, TFIIH core complex helicase subunit)
- FAM120C (family with sequence similarity 120 member C)
- FBXO31 (F-box protein 31)
- FBXW7 (F-box and WD repeat domain containing 7)
- FGD6 (FYVE, RhoGEF and PH domain containing 6)
- FRK (fyn related Src family tyrosine kinase)
- GIT1 (GIT ArfGAP 1)
- GNA13 (G protein subunit alpha 13)
- H2AC13 (H2A clustered histone 13)
- H2BC17 (H2B clustered histone 17)
- HDAC7 (histone deacetylase 7)
- HMOX1 (heme oxygenase 1)
- HYAL3 (hyaluronidase 3)
- IL2 (interleukin 2)
- INCENP (inner centromere protein)
- IPO8 (importin 8)
- JHY (junctional cadherin complex regulator)
- KLHL28 (kelch like family member 28)
- KMT5A (lysine methyltransferase 5A)
- KRT13 (keratin 13)
- LARP6 (La ribonucleoprotein 6, translational regulator)
- LRRC61 (leucine rich repeat containing 61)
- LSM14B (LSM family member 14B)
- MAP3K20 (mitogen-activated protein kinase kinase kinase 20)
- MCOLN3 (mucolipin TRP cation channel 3)
- MTMR11 (myotubularin related protein 11)
- MTNAP1 (mitochondrial nucleoid associated protein 1)
- MTSS2 (MTSS I-BAR domain containing 2)
- NACA2 (nascent polypeptide associated complex subunit alpha 2)
- OR7E156P (olfactory receptor family 7 subfamily E member 156 pseudogene)
- OTUB2 (OTU deubiquitinase, ubiquitin aldehyde binding 2)
- OTUD3 (OTU deubiquitinase 3)
- P3H1 (prolyl 3-hydroxylase 1)
- PDE6C (phosphodiesterase 6C)
- PER3 (period circadian regulator 3)
- PGBD5 (piggyBac transposable element derived 5)
- PGP (phosphoglycolate phosphatase)
- PLA2G3 (phospholipase A2 group III)
- PPP2R1A (protein phosphatase 2 scaffold subunit Aalpha)
- PRODH (proline dehydrogenase 1)
- PRSS16 (serine protease 16)
- RAB3IL1 (RAB3A interacting protein like 1)
- RHBG (Rh family B glycoprotein)
- RNASEL (ribonuclease L)
- RPL23AP32 (ribosomal protein L23a pseudogene 32)
- SAYSD1 (SAYSVFN motif domain containing 1)
- SCHIP1 (schwannomin interacting protein 1)
- SCMH1 (Scm polycomb group protein homolog 1)
- SIRT6 (sirtuin 6)
- SLC17A2 (solute carrier family 17 member 2)
- SMR3A (submaxillary gland androgen regulated protein 3A)
- STAG3L4 (STAG3 cohesin complex component like 4 (pseudogene))
- STRA6 (signaling receptor and transporter of retinol STRA6)
- STX1A (syntaxin 1A)
- SUV39H1 (SUV39H1 histone lysine methyltransferase)
- TBC1D17 (TBC1 domain family member 17)
- TCHH (trichohyalin)
- TCTN1 (tectonic family member 1)
- TFF2 (trefoil factor 2)
- TM6SF1 (transmembrane 6 superfamily member 1)
- TMEM120B (transmembrane protein 120B)
- TMEM212 (transmembrane protein 212)
- TNFSF9 (TNF superfamily member 9)
- TNS2 (tensin 2)
- TRAIP (TRAF interacting protein)
- TTBK2 (tau tubulin kinase 2)
- UBE2NL (ubiquitin conjugating enzyme E2 N like (gene/pseudogene))
- UBQLN4 (ubiquilin 4)
- UPK2 (uroplakin 2)
- USB1 (U6 snRNA biogenesis phosphodiesterase 1)
- VASH2 (vasohibin 2)
- WDR4 (WDR4 tRNA N7-guanosine methyltransferase non-catalytic subunit)
- ZNF180 (zinc finger protein 180)
- ZNF8 (zinc finger protein 8)
- ZNF804A (zinc finger protein 804A)

Gene list: dydrogesterone-4836
